# CPC012 VCAP 24H-st024029-10.0

Organism: Homo sapiens
Source: Enrichr library LINCS L1000 Chem Pert
Set type: genes differentially expressed after treatment with a drug or compound
Resource: https://clue.io/

Up-regulated or higher (26):
LOC100508797, RPL18, ASGR2, SLC3A2, RFX1, SLC38A6, SLC30A10, PODNL1, FAM120A, KCND3, ITCH, RHOV, POLR3F, FN1, CD4, PLXNA1, ETF1, H4C4, AOAH, EVA1B, GNRHR, PODXL, PGGT1B, OPLAH, SPINK2,
ADAMTS2

Down-regulated or lower (9):
IL15, CALU, HAVCR1, ADCK2, NR0B2, DTNA, NR0B1, NOX4, CUL9
